Organism: Homo sapiens
Source: Enrichr library LINCS L1000 Chem Pert
Set type: genes differentially expressed after treatment with a drug or compound
Resource: https://clue.io/

Up-regulated or higher (95):
- EI24 (EI24 autophagy associated transmembrane protein)
- AURKB (aurora kinase B)
- LMF2 (lipase maturation factor 2)
- PLCB3 (phospholipase C beta 3)
- GNAI3 (G protein subunit alpha i3)
- DNAH6 (dynein axonemal heavy chain 6)
- PMM2 (phosphomannomutase 2)
- TAF7L (TATA-box binding protein associated factor 7 like)
- APOE (apolipoprotein E)
- RAB3GAP2 (RAB3 GTPase activating non-catalytic protein subunit 2)
- BEST2 (bestrophin 2)
- ITPR1 (inositol 1,4,5-trisphosphate receptor type 1)
- GCFC2 (GC-rich sequence DNA-binding factor 2)
- SORBS3 (sorbin and SH3 domain containing 3)
- ACAT2 (acetyl-CoA acetyltransferase 2)
- OXA1L (OXA1L mitochondrial inner membrane insertase)
- IKBKE (inhibitor of nuclear factor kappa B kinase subunit epsilon)
- TAX1BP1 (Tax1 binding protein 1)
- HIRA (histone cell cycle regulator)
- NOX4 (NADPH oxidase 4)
- APPBP2 (amyloid beta precursor protein binding protein 2)
- ARID1A (AT-rich interaction domain 1A)
- ABCC8 (ATP binding cassette subfamily C member 8)
- EGFR (epidermal growth factor receptor)
- TCTN3 (tectonic family member 3)
- PRKAR1A (protein kinase cAMP-dependent type I regulatory subunit alpha)
- DDX52 (DExD-box helicase 52)
- ATP1A1 (ATPase Na+/K+ transporting subunit alpha 1)
- SKP1 (S-phase kinase associated protein 1)
- TMEM230 (transmembrane protein 230)
- IL4R (interleukin 4 receptor)
- CACNB2 (calcium voltage-gated channel auxiliary subunit beta 2)
- CBX3 (chromobox 3)
- OTUB1 (OTU deubiquitinase, ubiquitin aldehyde binding 1)
- RSU1 (Ras suppressor protein 1)
- ALG13 (ALG13 UDP-N-acetylglucosaminyltransferase subunit)
- NEBL (nebulette)
- FGA (fibrinogen alpha chain)
- ACO2 (aconitase 2)
- PTPRF (protein tyrosine phosphatase receptor type F)
- COPZ2 (coat protein complex I subunit zeta 2)
- FOXC2 (forkhead box C2)
- SPAG7 (sperm associated antigen 7)
- ACOX3 (acyl-CoA oxidase 3, pristanoyl)
- TMCO1 (transmembrane and coiled-coil domains 1)
- EDEM2 (ER degradation enhancing alpha-mannosidase like protein 2)
- EZH1 (enhancer of zeste 1 polycomb repressive complex 2 subunit)
- HLA-DRA (major histocompatibility complex, class II, DR alpha)
- DNASE1L3 (deoxyribonuclease 1L3)
- WASHC3 (WASH complex subunit 3)
- GHR (growth hormone receptor)
- E2F3 (E2F transcription factor 3)
- BAP1 (BRCA1 associated deubiquitinase 1)
- CPT1A (carnitine palmitoyltransferase 1A)
- DDB2 (damage specific DNA binding protein 2)
- C1QB (complement C1q B chain)
- IDH2 (isocitrate dehydrogenase (NADP(+)) 2)
- PRKCQ (protein kinase C theta)
- FAM53C (family with sequence similarity 53 member C)
- PNMA2 (PNMA family member 2)
- DPM3 (dolichyl-phosphate mannosyltransferase subunit 3, regulatory)
- IKBKB (inhibitor of nuclear factor kappa B kinase subunit beta)
- ASIC2 (acid sensing ion channel subunit 2)
- ADH5 (alcohol dehydrogenase 5 (class III), chi polypeptide)
- ERV3-2 (endogenous retrovirus group 3 member 2)
- TAF1A (TATA-box binding protein associated factor, RNA polymerase I subunit A)
- PRKAR1B (protein kinase cAMP-dependent type I regulatory subunit beta)
- IMPDH1 (inosine monophosphate dehydrogenase 1)
- QKI (QKI, KH domain containing RNA binding)
- CYP4F2 (cytochrome P450 family 4 subfamily F member 2)
- LINC01565 (long independently transcribed non-coding RNA 1565)
- PPIL2 (peptidylprolyl isomerase like 2)
- DUSP1 (dual specificity phosphatase 1)
- PCGF2 (polycomb group ring finger 2)
- BMP15 (bone morphogenetic protein 15)
- EXOG (exo/endonuclease G)
- GOLGA1 (golgin A1)
- APLP1 (amyloid beta precursor like protein 1)
- GSTA3 (glutathione S-transferase alpha 3)
- GLI2 (GLI family zinc finger 2)
- HLA-DMA (major histocompatibility complex, class II, DM alpha)
- PNP (purine nucleoside phosphorylase)
- APLNR (apelin receptor)
- HIGD1B (HIG1 hypoxia inducible domain family member 1B)
- ARF3 (ARF GTPase 3)
- PKP3 (plakophilin 3)
- PSMD9 (proteasome 26S subunit, non-ATPase 9)
- NOTCH1 (notch receptor 1)
- FAM149B1 (family with sequence similarity 149 member B1)
- P4HA2 (prolyl 4-hydroxylase subunit alpha 2)
- HIGD2A (HIG1 hypoxia inducible domain family member 2A)
- PIGF (phosphatidylinositol glycan anchor biosynthesis class F)
- CALU (calumenin)
- ZNF586 (zinc finger protein 586)
- ALAS1 (5'-aminolevulinate synthase 1)

Down-regulated or lower (120):
ASGR1, EFCAB14, ADGRE3, CCL5, GPR161, CLCA1, NNT, RFX5, NPRL3, HGF, CDC42, ATP2C1, EP300, KLHL27, ALX3, NR2E3, ANKHD1, PGRMC1, CYP1A1, TOX4, IFI44L, ARID5A, CAPN2, SPTAN1, CROCC,
DPP6, DGKA, ANKEF1, CCT5, KNG1, GUF1, CRK, CTTN, HNRNPH3, NUDT2, CLIC3, TRAM2, EHMT1, GJD2, FHL1, ACTR5, EIF1, DYRK1B, AGBL3, SNTB2, TPD52L2, SEC61A2, POU4F2, RAB11B, BMAL1,
ARF6, HILPDA, SHB, GAP43, ADRB2, SHLD2, ABCA1, AKAP9, TRAPPC6A, PCM1, EFHD1, CHMP2B, ANAPC5, PDE4DIP, ACSL5, HNRNPH2, GNA11, ATP6V1D, MBNL2, EDA, BLCAP, BMP1, LILRB3, ECPAS, MSH6,
OR10J1, EXTL3, CETN3, ARF1, MISP, ALMS1, ERLIN1, CD47, BCL2L10, RAP2C, FERMT2, ITPR2, NRP1, RPL39L, CASP3, IRF5, HNRNPA3, KCNA6, IKBKE, CABIN1, PRKACA, CR2, NIPSNAP1, FGFR2, SOS2,
GRAMD4, CRISP3, JADE2, KRT18, IFNGR1, ALDH3B1, ACOT7, COL8A2, ZSCAN32, EED, IGFALS, TMEM165, ZMYM2, MYBL2, HUWE1, SMNDC1, VAT1, PROS1, CDHR1, EPRS1

Gene set: CPC014 VCAP 24H-BRD-K50387473-10.0
